# MASTL knockdown 96h HT29

Organism: Homo sapiens
Source: Enrichr library L1000 Kinase and GPCR Perturbations
Set type: genes differentially expressed after knockdown, knockout, mutation or overexpression of the named gene
Resource: https://clue.io/

Up-regulated or higher (300):
ABHD17A, ABHD4, ACAP1, ACSBG2, ADAMTS6, ADCY8, AGGF1, AKAP8L, AKR1C4, ALPI, AP1M2, APOOL, ARFRP1, ARHGAP26, ARHGAP33, ARHGAP44, ASIC3, ATRNL1, BAIAP2, BAIAP2L2, BAZ1B, BCL2L13, BIRC7, BRF2, BTBD7,
BTRC, C8orf33, CA6, CAMK2A, CBLB, CC2D1A, CCDC102B, CCDC134, CCDC181, CCL2, CCL25, CCR8, CD44, CD47, CD5L, CDC123, CDH8, CDK8, CDS1, CEP152, CGA, CHGB, CHRM3, CITED2, CLDN6,
CLEC2D, CLPS, CMKLR1, CPNE1, CPQ, CPSF4, CTC1, CTSH, CUTC, CYC1, CYP2A13, CYTH4, DAAM1, DCAF1, DCAF11, DCLK1, DDX42, DHX32, DPM3, DPY19L1P1, DZIP3, EGLN2, EIF4EBP2, EP400, EPS15L1,
ERBIN, ESRRA, EXOSC2, EXOSC5, FABP2, FAM3A, FARS2, FASTKD4, FBXL15, FKBP1A, FLAD1, FMO5, FOXH1, FRMD4A, FRY, FSHB, FXYD7, GABRB1, GATC, GBX1, GGA1, GIT2, GNAO1, GORASP1, GP5,
GRIA1, GRPEL1, GSTM4, GUF1, H2AC14, H2AC4, H3C1, H3C10, HAS1, HDLBP, HEATR6, HELLS, HEXA, HNRNPA0, HOXA5, HOXB13, HOXD9, HSPA9, HUWE1, IBA57, IGBP1, IL2RA, INS, ITFG1, KAT8,
KATNIP, KCNAB2, KCNIP1, KCNQ3, KCTD13, KDELR1, KIF1A, KLF17P1, KLK10, KLK8, KTN1, L1TD1, LAGE3, LILRB5, LRP3, LRRTM2, LZTS1, MAB21L2, MAG, MAGEC1, MAGI1, MAMLD1, MAN2A2, MAN2C1, MAP2K5,
MAPRE3, MARCHF2, MBTPS1, MCF2L, MEG3, MFNG, MGRN1, MICAL1, MIEF1, MOAP1, MRPS18A, MTHFD2, MYDGF, NAA10, NAT8B, NCKAP1L, NDUFB7, NELL2, NPDC1, NPFF, NR1H4, NR2F6, NRBP1, NRXN2, OAZ3,
OGA, OLFM1, ONECUT1, OR51E2, OSBPL1A, PAK2, PAX4, PCDHA5, PCNX2, PDCD6, PEX26, PFKL, PHF24, PI4K2A, PIWIL1, PMVK, PNKP, PNLIP, PNMA3, PPEF1, PPP4R3A, PRB3, PRDM14, PREB, PRG4,
PRKAB2, PRKCE, PRR5, PRSS23, PRUNE2, PTPRN, PYCR1, RAB4B, RALGPS1, RANBP17, RAP1GAP, REG1CP, RFXAP, RHBDL1, RHOC, RIMS3, RNF19A, RPAIN, RPL17, RPL3, RPS8, RRM2, RUNX1, SCNN1B, SEC14L5,
SEMA6D, SERTAD2, SH3TC2, SHC3, SIM2, SLC38A10, SLC7A11, SLIRP, SMAD3, SMARCA4, SMC3, SMIM7, SNAP25, SNX6, SOAT2, SOCS1, SPACA9, SPECC1L, SPON1, SRGAP3, SRRT, STARD5, STARD8, STIM1, STK25,
STRN3, SULT1A1, SYNJ2BP, SYT1, TAF5, TBCC, TBX6, TCTN1, TESK2, TGM2, TIMM44, TM9SF4, TMEM134, TMEM151B, TNFSF12, TNP1, TP53AIP1, TRABD, TRAF3IP3, TRPM6, TRPV6, TSHZ2, TSR2, TTC23, TUBAL3,
TUBB6, TUFM, UBA7, UBE2N, UBQLN2, UBR7, UCK2, USP22, UTF1, VCPIP1, VIL1, VSTM4, WAPL, WDR3, WHR1, ZBTB22, ZBTB3, ZC3H7B, ZFR2, ZMYM1, ZNF10, ZNF136, ZNF165, ZNF23, ZNF839

Down-regulated or lower (300):
PAIP1, ZDHHC3, TLL2, FPGS, USP36, VAMP5, CHST10, COPB2, BAK1, MYH7, MLX, E2F3, LEPR, RPL7A, MAK, UBE2A, PADI4, TDRD1, FTCD, TRPC4, DOT1L, PEX14, RSPH14, KCNA10, MED21,
DMWD, FKBP10, UNC50, ESRRB, IARS2, DAO, PRUNE1, RWDD1, ATAD3A, TAS2R7, ESS2, NKX2-8, IFNA6, AMELY, SLC22A7, CEP162, OR7C1, YWHAH-AS1, MAP3K11, MSX2, USP15, RPL11, ERCC3, TRAPPC8, ICMT,
AGO4, SEC14L4, TSSK1B, HPF1, BTG4, SOX2, SLC35F5, TAAR3P, RPS6, CLCN1, WIPF2, TXNDC9, SLC30A3, DNAJB12, ARAF, OGFOD3, MGAT3, EDN2, GNAS, ZNF460, TOLLIP, ANAPC13, PTPN1, TAPT1, SLC28A1,
WFDC8, MYOM2, PGPEP1, SRF, TRPV4, PGM1, ABCA12, LOC441601, RBX1, ZNF711, ATP6V1D, EZH2, SMAD7, AMBN, LYZ, CFAP74, MTMR14, MED14, CADM4, ATP9B, MVD, WDR4, SPAG11A, TNFSF11, RHO,
PIK3C2B, ZNF613, SNHG20, SLC25A42, KRTAP5-9, CNGB3, AFDN, TCP10L, BTBD18, LHX1, PSMA2, RPS6KC1, PPFIA4, CLDN14, TRMT61A, ANAPC10, FAHD2A, DHRS12, CHERP, CD8B, IGFBP3, TRIM48, C1orf50, GINS3, MYO19,
CAAP1, RBBP9, GML, COPS8, JMJD6, ORC4, GLP1R, ADAM19, ZBBX, ADAM30, P3H3, SLC67A2, AVPR1B, FNDC8, PHLPP1, HUS1, POMP, ACR, ZNF221, NOP14, ZNF529, GPR37L1, MS4A2, PKD1, ANO2,
ZNF174, DCUN1D4, BTN2A3P, EHD3, AAMDC, RPL24, ITPKC, WNT1, CCDC93, TCL6, CEP135, NFKB2, RPS24, NRAS, MAU2, FMO6P, RPL13P5, COQ6, PIDD1, SARDH, MTNAP1, RPL39, MBD2, ANGPT4, ACAT2,
ZNF480, TAS2R13, SHBG, TPRKB, ALG6, NECAB3, CMKLR2, RANBP3, FLJ11292, TNS4, CSF2RB, KLHL12, LCAT, EHMT2, MACROD1, TBCD, NDUFS1, RIF1, PIGK, AR, ALLC, HGH1, STEAP1B, LPAR4, MC2R,
MNAT1, CBR1, ACSM5, SULT1C2, WWP2, CDX4, SLC25A17, RPS3A, TEX30, SERPINB5, LOC100131825, ATP6V1C1, TRO, RPS18, ITPKB, C2CD5, GPER1, RPS29, PRKCA, SDHD, NKX3-1, IFNA10, ARSA, TGFBRAP1, FBXW10B,
MMP7, FZD1, ZNF235, IRAK3, LOC145678, ALX4, ZCCHC14, CRYGC, RPS10, HCN2, METTL25B, LZTR1, RLBP1, ANXA10, GVINP1, IGHG1, EPHA2, NOL10, H2BC17, EPM2A, SLC5A5, POLDIP2, ERBB2, AKR1B10, PTDSS2,
FAM120C, ATXN8OS, NUFIP1, KRCC1, MTHFR, YAF2, TAS2R16, GNRH1, POLR3F, RPL30, ELOA, TXK, AIRE, C1GALT1C1, OSGIN2, IFNA4, DOK3, IFNA17, CLEC4M, RPL31, KRT32, TMEM50A, CEACAM3, FUBP1, POU3F3,
PSORS1C1, DBI, ZFTA, NCR3, MTHFSD, PVT1, KIAA0232, EIF1, RPL3L, PLAC4, KRT83, HLA-DRB1, FBXO5, SEC14L1, PSMG2, RPL9, PCDHA6, RNF40, ADGRE3, NELFCD, ADH7, HCG9, RPL32, ZNF205-AS1, LRRC41
